Gene set: Gefitinib_HepG2/C3A
Species: Homo sapiens
Database: Harmonizome dataset Tahoe Therapeutics Tahoe 100M Perturbation Atlas
Description: Gefitinib perturbation in HepG2/C3A cell line (Tahoe Therapeutics)
Set type: drug perturbation
Association: gene-drug perturbation associations by differential expression of gene following drug perturbation
Measurement: gene expression by RNA-seq

Increased expression (100):
- IGF2 (insulin like growth factor 2)
- FN1 (fibronectin 1)
- SERPINE1 (serpin family E member 1)
- DSPP (dentin sialophosphoprotein)
- AKAP12 (A-kinase anchoring protein 12)
- SLC38A2 (solute carrier family 38 member 2)
- SPTBN1 (spectrin beta, non-erythrocytic 1)
- C3 (complement C3)
- HSP90AB1 (heat shock protein 90 alpha family class B member 1)
- SAMD4A (sterile alpha motif domain containing 4A)
- FNDC3B (fibronectin type III domain containing 3B)
- DST (dystonin)
- SDC4 (syndecan 4)
- TF (transferrin)
- APLP2 (amyloid beta precursor like protein 2)
- EEF2 (eukaryotic translation elongation factor 2)
- GPAM (glycerol-3-phosphate acyltransferase, mitochondrial)
- EIF3A (eukaryotic translation initiation factor 3 subunit A)
- VEGFA (vascular endothelial growth factor A)
- ITGA2 (integrin subunit alpha 2)
- HSP90AA1 (heat shock protein 90 alpha family class A member 1)
- PABPC1 (poly(A) binding protein cytoplasmic 1)
- PLOD2 (procollagen-lysine,2-oxoglutarate 5-dioxygenase 2)
- RBM39 (RNA binding motif protein 39)
- PTPRM (protein tyrosine phosphatase receptor type M)
- LDHA (lactate dehydrogenase A)
- ITGB1 (integrin subunit beta 1)
- MYH9 (myosin heavy chain 9)
- HIVEP2 (HIVEP zinc finger 2)
- DOCK4 (dedicator of cytokinesis 4)
- EXT1 (exostosin glycosyltransferase 1)
- CFB (complement factor B)
- VMP1 (vacuole membrane protein 1)
- SORL1 (sortilin related receptor 1)
- SESTD1 (SEC14 and spectrin domain containing 1)
- RPL3 (ribosomal protein L3)
- HSPD1 (heat shock protein family D (Hsp60) member 1)
- NFAT5 (nuclear factor of activated T cells 5)
- ATXN1 (ataxin 1)
- DCBLD2 (discoidin, CUB and LCCL domain containing 2)
- TRIO (trio Rho guanine nucleotide exchange factor)
- AFDN (afadin, adherens junction formation factor)
- EHBP1 (EH domain binding protein 1)
- DSCAM (DS cell adhesion molecule)
- ENO1 (enolase 1)
- CTSB (cathepsin B)
- CPE (carboxypeptidase E)
- SVIL (supervillin)
- APOB (apolipoprotein B)
- PPP1R15A (protein phosphatase 1 regulatory subunit 15A)
- P4HA1 (prolyl 4-hydroxylase subunit alpha 1)
- OPTN (optineurin)
- NRIP1 (nuclear receptor interacting protein 1)
- TXNRD1 (thioredoxin reductase 1)
- ADAM9 (ADAM metallopeptidase domain 9)
- ASPH (aspartate beta-hydroxylase)
- SRRM1 (serine and arginine repetitive matrix 1)
- ROCK2 (Rho associated coiled-coil containing protein kinase 2)
- SF3B1 (splicing factor 3b subunit 1)
- SERPINA3 (serpin family A member 3)
- ARHGAP9 (Rho GTPase activating protein 9)
- NPM1 (nucleophosmin 1)
- WNK1 (WNK lysine deficient protein kinase 1)
- PCBP2 (poly(rC) binding protein 2)
- ATP1A4 (ATPase Na+/K+ transporting subunit alpha 4)
- MAN1A1 (mannosidase alpha class 1A member 1)
- USP34 (ubiquitin specific peptidase 34)
- KIAA1217 (KIAA1217)
- ANXA5 (annexin A5)
- BRD2 (bromodomain containing 2)
- DNAJC5 (DnaJ heat shock protein family (Hsp40) member C5)
- EIF4B (eukaryotic translation initiation factor 4B)
- FLNB (filamin B)
- ILF3 (interleukin enhancer binding factor 3)
- UBR4 (ubiquitin protein ligase E3 component n-recognin 4)
- RTN4 (reticulon 4)
- CLU (clusterin)
- PPP3CA (protein phosphatase 3 catalytic subunit alpha)
- RSRC2 (arginine and serine rich coiled-coil 2)
- MAPK6 (mitogen-activated protein kinase 6)
- ARHGAP26 (Rho GTPase activating protein 26)
- DOCK5 (dedicator of cytokinesis 5)
- NUP58 (nucleoporin 58)
- EPB41L2 (erythrocyte membrane protein band 4.1 like 2)
- GBE1 (1,4-alpha-glucan branching enzyme 1)
- JMJD1C (jumonji domain containing 1C)
- MACF1 (microtubule actin crosslinking factor 1)
- SCN9A (sodium voltage-gated channel alpha subunit 9)
- SFPQ (splicing factor proline and glutamine rich)
- HNRNPU (heterogeneous nuclear ribonucleoprotein U)
- CTNNA1 (catenin alpha 1)
- JAG1 (jagged canonical Notch ligand 1)
- KMT2C (lysine methyltransferase 2C)
- TBC1D22A (TBC1 domain family member 22A)
- FRMD5 (FERM domain containing 5)
- WWC2 (WW and C2 domain containing 2)
- HNRNPA1 (heterogeneous nuclear ribonucleoprotein A1)
- SKIL (SKI like proto-oncogene)
- PRKCA (protein kinase C alpha)
- KLF6 (KLF transcription factor 6)

Decreased expression (100):
- MT2A (metallothionein 2A)
- HSPA5 (heat shock protein family A (Hsp70) member 5)
- TIMP1 (TIMP metallopeptidase inhibitor 1)
- TPT1 (tumor protein, translationally-controlled 1)
- RPL35A (ribosomal protein L35a)
- RPLP1 (ribosomal protein lateral stalk subunit P1)
- ACSL4 (acyl-CoA synthetase long chain family member 4)
- RPS24 (ribosomal protein S24)
- TMSB10 (thymosin beta 10)
- FTL (ferritin light chain)
- RPL11 (ribosomal protein L11)
- LOC112694756 (uncharaterized LOC112694756)
- RPL34 (ribosomal protein L34)
- RPS19 (ribosomal protein S19)
- NKD1 (NKD inhibitor of Wnt signaling pathway 1)
- GNAS (GNAS complex locus)
- AHSG (alpha 2-HS glycoprotein)
- MARCKS (myristoylated alanine rich protein kinase C substrate)
- RPS8 (ribosomal protein S8)
- TM4SF1 (transmembrane 4 L six family member 1)
- RPL37 (ribosomal protein L37)
- EGR1 (early growth response 1)
- RPS21 (ribosomal protein S21)
- PNRC1 (proline rich nuclear receptor coactivator 1)
- RPS20 (ribosomal protein S20)
- RPL19 (ribosomal protein L19)
- GK (glycerol kinase)
- RPL38 (ribosomal protein L38)
- ERO1A (endoplasmic reticulum oxidoreductase 1 alpha)
- HMGA1 (high mobility group AT-hook 1)
- NPAS2 (neuronal PAS domain protein 2)
- PTBP3 (polypyrimidine tract binding protein 3)
- RPS25 (ribosomal protein S25)
- RPS5 (ribosomal protein S5)
- SCD (stearoyl-CoA desaturase)
- ERRFI1 (ERBB receptor feedback inhibitor 1)
- NPR2 (natriuretic peptide receptor 2)
- RPL27A (ribosomal protein L27a)
- TNFSF14 (TNF superfamily member 14)
- SEC62 (SEC62 preprotein translocation factor)
- HSP90B1 (heat shock protein 90 beta family member 1)
- EIF2S2 (eukaryotic translation initiation factor 2 subunit beta)
- NCOA7 (nuclear receptor coactivator 7)
- CCND1 (cyclin D1)
- ETFB (electron transfer flavoprotein subunit beta)
- FBF1 (Fas binding factor 1)
- RRBP1 (ribosome binding protein 1)
- VDAC1 (voltage dependent anion channel 1)
- A2M (alpha-2-macroglobulin)
- GAPDH (glyceraldehyde-3-phosphate dehydrogenase)
- RPL28 (ribosomal protein L28)
- RPL37A (ribosomal protein L37a)
- RPS14 (ribosomal protein S14)
- IER3 (immediate early response 3)
- CP (ceruloplasmin)
- APOA1 (apolipoprotein A1)
- RPS29 (ribosomal protein S29)
- RPS10 (ribosomal protein S10)
- BHLHE40 (basic helix-loop-helix family member e40)
- RPS23 (ribosomal protein S23)
- PTP4A1 (protein tyrosine phosphatase 4A1)
- RPL35 (ribosomal protein L35)
- LRRTM4 (leucine rich repeat transmembrane neuronal 4)
- ZMYND8 (zinc finger MYND-type containing 8)
- DLG1 (discs large MAGUK scaffold protein 1)
- RPL23 (ribosomal protein L23)
- ROBO1 (roundabout guidance receptor 1)
- BPIFB2 (BPI fold containing family B member 2)
- NFATC3 (nuclear factor of activated T cells 3)
- RPL32 (ribosomal protein L32)
- WTAP (WT1 associated protein)
- RPS2 (ribosomal protein S2)
- RPL39 (ribosomal protein L39)
- COX4I1 (cytochrome c oxidase subunit 4I1)
- FABP1 (fatty acid binding protein 1)
- RPL36 (ribosomal protein L36)
- HMGB1 (high mobility group box 1)
- AHNAK (AHNAK nucleoprotein)
- RPL31 (ribosomal protein L31)
- IMMP2L (inner mitochondrial membrane peptidase subunit 2)
- CDC27 (cell division cycle 27)
- YWHAZ (tyrosine 3-monooxygenase/tryptophan 5-monooxygenase activation protein zeta)
- GDF15 (growth differentiation factor 15)
- APOA2 (apolipoprotein A2)
- CXADR (CXADR cell adhesion molecule)
- P4HB (prolyl 4-hydroxylase subunit beta)
- LMAN1 (lectin, mannose binding 1)
- ATXN2L (ataxin 2 like)
- RPL6 (ribosomal protein L6)
- CCT6A (chaperonin containing TCP1 subunit 6A)
- TGFBI (transforming growth factor beta induced)
- RYBP (RING1 and YY1 binding protein)
- IRF2BP2 (interferon regulatory factor 2 binding protein 2)
- SEPTIN7 (septin 7)
- RACK1 (receptor for activated C kinase 1)
- RPS27 (ribosomal protein S27)
- RPL8 (ribosomal protein L8)
- RTKN (rhotekin)
- RNF24 (ring finger protein 24)
- IFITM1 (interferon induced transmembrane protein 1)
